Organism: Rattus norvegicus
Source: Enrichr library DrugMatrix
Set type: genes differentially expressed in rat or human cells and tissues after a compound
Resource: https://ntp.niehs.nih.gov/drugmatrix/

Up-regulated or higher (294):
Acaa2, Acadvl, Acsl4, Acyp1, Adi1, Adra2b, Agxt2, Akr1c14, Akr1d1, Alad, Alas2, Alb, Ang, Apcs, Apoa1, Apoa2, Apoa5, Apoc1, Araf, Arf4, Arg1, As3mt, Asgr1, Atp5mf, Atp5pb,
Atp5po, Atp6v0b, Atp6v1h, Baat, Babam2, Bcap31, Bri3, Bud31, Bzw1, C1qc, C2, C5h1orf50, C5l1, Ca5a, Calm2, Cars1, Ccdc126, Ccl6, Cd14, Cd302, Cdc42, Cdk9, Cdo1, Cebpa, Cela1,
Cept1, Ces1c, Chmp5, Churc1, Cisd1, Cops9, Cox14, Cox7a2l, Cp, Cpq, Cpt1a, Creg1, Crym, Csde1, Cstb, Ctsl, Ctss, Cyb5a, Cyp2a2, Cyp2c6, Cyp3a18, Cyp3a23-3a1, Dcxr, Ddx6, Decr1,
Dio1, Dmac1, Dnajb9, Dnajc12, Dnajc15, Dph3, Dpys, Dram2, Ebpl, Eef1b2, Ei24, Eif2s1, Eif2s2, Eif3h, Eif5, Emc3, Enpp2, F5, Fabp1, Fabp7, Fam162a, Fam98a, Farsb, Fcgrt, Fmo1,
Fmo5, Ftcd, Fth1, G0s2, Gadd45a, Gadd45gip1, Gars1, Gchfr, Gck, Gemin6, Gjb1, Glyatl2, Gnpnat1, Grpel1, Gsr, Gsta2, Gsta3, Gtf2h5, Hacd2, Hacl1, Hadh, Hao2, Havcr1, Herpud1, Hprt1,
Hsbp1, Hsd17b2, HSD3B, Hspa8, Hspb8, Hspe1, Iars1, Icam1, Isca2, Ivns1abp, Jade1, Jtb, Kcnt1, Klf9, Pnp, Kmt2b, Kti12, Lgals8, LOC685548, Lrp11, Lrpap1, Lrpprc, Lsr, Luc7l2, Manf,
Map2k5, Mat2b, Mbl1, Mgmt, Micos10, Mpst, Mrpl16, Mrpl17, Mrpl18, Mrpl28, Mrpl41, Mrps14, Mrps24, Mrps27, Mrps33, Mrps7, Mtch2, Mterf4, Mtss1, Naxd, Naxe, Ndufa5, Ndufb11, Ndufb7, Ndufs2,
Nedd8, Nme2, Nme3, Npc2, Npm1, Nqo1, Nsa2, Nupr1, Orm1, Osbpl9, Ostf1, Pabir1, Pbld1, Pdcd6ip, Pemt, Pfdn1, Pfkfb1, Pgam1, Pgcka1, Pgrmc1, Pigr, Pitpnb, Plekhf1, Pmpca, Pnrc2,
Pole4, Polr2g, Polr2i, Pon1, Pop5, Ppp1ca, Ppp2r5e, Prdx2, Prdx4, Proc, Psat1, Psma4, Psma6, Psmb7, Psme1, Psph, Rab11a, Rab5if, Rbp1, Rdh11, Rdh7, RGD1561181, RGD1563521, RGD1564906, RGD1565157,
Rheb, Rnd2, Rnf128, Rpl21, Rpl23, Rpl32, Rps10, Rps11, Rps19, Rps20, Rps6, Rps8, Rsl1d1, S100a16, Sar1b, Sdc2, Sdhd, Sec11a, Selenop, Selenow, Serpina10, Serpind1, Slc22a1, Slc25a33, Slc37a4,
Slc38a3, Slc3a2, Snrpel1, Snx3, Sod1, Spcs3, Spp2, Srm, St3gal6, Stt3b, Sult1b1, SULT1C1, Swi5, Tarbp2, Tars1, Tceal9, Tcp1, Timcc, Timm13, Timm23, Timm8a1, Tmed7, Tmem126a, Tmem50a, Tmt1a,
Tpt1, Txn1, Ube2v2, Ubl4a, Ubxn6, Ufsp2, Ugdh, Ugp2, Uqcc2, Uqcrh, Urah, Vdac3, Vmp1, Vps29, Washc3, Yipf1, Yrdc, Ywhah, Zfand6

Down-regulated or lower (306):
Abcc2, Abcc6, Abi1, Acaa1b, Acly, Acox1, Acsl1, Acsl3, Acsm2, Acta2, Acy1, Adh1c, Adipor2, Adora3, Adtrp, Ahcy, Aif1, Akr1a1, Aldh3a2, Aldh6a1, Amacr, Apoe, Arap1, Arhgef19, Asic3,
Tat, Atp5f1a, Atp5f1c, Atp5f1d, Atp5mc1, Atp5mc2, Avpr1a, Azgp1, Banf1, Bckdhb, Bsg, Btf3, C13h1orf115, C17h6orf62-ps1, C3, C4bpa, C4bpb, C9, Ca3, Canx, Capn15, Cavin3, Cd36, Cd63, Cd74,
CES5, Chst10, Cideb, Cisd3, Cmbl, Cmtr1, Coa5, Comt, Copa, Copz1, Cox18, Cox5a, Cox7b, Cpb2, Cpeb4, Cpn1, Csrp1, Ctdsp1, Cth, Ctsc, Cxcl12, Cyp1a2, Cyp2c11, Cyp2c22, Cyp2e1,
Cyp2f4, Cyp4f6, Cyp51, Cyp7a1, Ddc, Depp1, Dgat2, Dlc1, Dnpep, Dusp2, Ebp, Ece1, Echdc2, Echs1, Eci3, Eef2, Ehhadh, Eif4a1, Enpp3, Ephx1, Erp29, Esd, Etfb, Fads1, Fads2,
Fah, Fahd2a, Fam120a, Fasn, Fbp1, Fbxw5, Fdft1, Fetub, Fgb, G6pc1, Gamt, Gbe1, Gc, Gckr, Ghdc, Gk, Glul, Gnmt, Grhpr, Gstm1, Gstt3, Hadhb, Hal, Helz2, Hibadh,
Hmga2, Hmgcs1, Hmgn1, Hnrnpk, Hp, Hrg, Hsd17b6, Hspa5, Idi1, Inhbe, Insyn1, Ip6k1, Irak1, Kank1, Kat2b, Katnbl1, Kcna2, Kdelr1, Khk, Lamp2, Lcat, Ldha, Ldhal1, Lhpp, Lipc,
LOC100125365, LOC120101643, LOC120102456, LOC302085, Lrp1, Macrod1, Man1a1, Me1, Mgat3, Mgat4b, Mgst1, Mif, Mocs1, Mpc1, Mrfap1, Mrpl11, Mrps23, Mrps5, Msmo1, Msrb1, Mtarc1, Mvd, Mvk, Myh9, Napa,
Ndufa3, Ndufb10, Nlgn2, Notch2, Nptxr, Nr1h3, Nrep, Nsdhl, Oas1k, Os9, Osgin1, P4hb, Pacc1, Pah, Pck1, Pdcd6, Pdia3, Pdia4, Pecr, Pet100, Pgap6, Pgrmc2, Phb2, Phlda3, Pklr,
Plg, Plk2, Pmvk, Pnrc1, Popdc2, Ppa1, Ppp1r3c, Prdx1, Prelid1, Prkd3, Prodh1, Prodh2, Prph, Psmb3, Psmc2, Psmc4, Psmd2, Psme4, Pts, Pttg1ip, Pxmp2, Pxmp4, Rack1, Rarres2, Rbm8a,
Retsat, Rida, Rmnd5a, Rnase4, Rpl10, Rpl12, Rpl29, Rpl6, Rps17, Rps3a, Rpsa, Rrp7a, RT1-Da, Samm50, Sc5d, Sdhb, Secisbp2l, Selenbp1, Selenof, Sephs2, Septin9, Serf2, Serping1, Serpini2, Sft2d2,
Shmt2, Sigmar1, Slc10a1, Slc22a18, Slc25a25, Slc25a3, Slc25a30, Slc27a2, Slc39a4, Slco2b1, Slpi, Smpd1, Snw1, Son, Srd5a1, Srsf5, Stac3, Stat2, Sub1, Suclg1, Sult1a1, Sult1e1, Sumo3, Sypl1, Tacr1,
Taldo1, Tle5, Tln2, Tm4sf4, Tmbim6, Tmem14c, Tmem150a, Tmem176a, Tmem205, Tollip, Tsku, Tspan31, Tst, Tuba1b, Tubb4b, Ube2l6, Ugt2b15, Upb1, Uqcrc2, Uso1, Vamp4, Vegfa, Vkorc1, Vps51, Vtn,
Wbp1l, Wbp2, Wdr83os, Wfdc2, Xylb, Zfp36l1

Gene list: Tocainide-224 mg/kg in Corn Oil-Rat-Liver-1d
